# Erythromycin_NCI-H2122

Organism: Homo sapiens
Source: Harmonizome dataset Tahoe Therapeutics Tahoe 100M Perturbation Atlas
Set type: drug perturbation
Association: gene-drug perturbation associations by differential expression of gene following drug perturbation
Measurement: gene expression by RNA-seq

Erythromycin perturbation in NCI-H2122 cell line (Tahoe Therapeutics)

Increased expression (100):
- B4GALT5 (beta-1,4-galactosyltransferase 5)
- VGF (VGF nerve growth factor inducible)
- NAMPT (nicotinamide phosphoribosyltransferase)
- WAC (WW domain containing adaptor with coiled-coil)
- CD55 (CD55 molecule (Cromer blood group))
- LOC102724023 (glutamine amidotransferase class 1 domain containing 3B)
- HSP90AB1 (heat shock protein 90 alpha family class B member 1)
- KIF5B (kinesin family member 5B)
- GPC6 (glypican 6)
- ECPAS (Ecm29 proteasome adaptor and scaffold)
- GRB10 (growth factor receptor bound protein 10)
- PNISR (PNN interacting serine and arginine rich protein)
- MAP4K4 (mitogen-activated protein kinase kinase kinase kinase 4)
- BHLHE40 (basic helix-loop-helix family member e40)
- IFIT3 (interferon induced protein with tetratricopeptide repeats 3)
- CALM2 (calmodulin 2)
- PSME4 (proteasome activator subunit 4)
- XPO1 (exportin 1)
- SPAG9 (sperm associated antigen 9)
- DYNC1H1 (dynein cytoplasmic 1 heavy chain 1)
- AKAP12 (A-kinase anchoring protein 12)
- CNOT4 (CCR4-NOT transcription complex subunit 4)
- CADM1 (cell adhesion molecule 1)
- RPL12 (ribosomal protein L12)
- NEK7 (NIMA related kinase 7)
- CCNL1 (cyclin L1)
- MEF2A (myocyte enhancer factor 2A)
- NPM1 (nucleophosmin 1)
- EEF2 (eukaryotic translation elongation factor 2)
- PAFAH1B1 (platelet activating factor acetylhydrolase 1b regulatory subunit 1)
- PAPOLA (poly(A) polymerase alpha)
- SEMA3A (semaphorin 3A)
- WDR45B (WD repeat domain 45B)
- IFIT2 (interferon induced protein with tetratricopeptide repeats 2)
- KDM6A (lysine demethylase 6A)
- PPP2R2A (protein phosphatase 2 regulatory subunit Balpha)
- ITGA5 (integrin subunit alpha 5)
- HUWE1 (HECT, UBA and WWE domain containing E3 ubiquitin protein ligase 1)
- STT3B (STT3 oligosaccharyltransferase complex catalytic subunit B)
- BNIP3L (BCL2 interacting protein 3 like)
- AREG (amphiregulin)
- CSNK1A1 (casein kinase 1 alpha 1)
- PDPK1 (3-phosphoinositide dependent protein kinase 1)
- ERC1 (ELKS/RAB6-interacting/CAST family member 1)
- KMT2E (lysine methyltransferase 2E (inactive))
- RPL37A (ribosomal protein L37a)
- SIPA1L3 (signal induced proliferation associated 1 like 3)
- NBAS (NBAS subunit of NRZ tethering complex)
- YWHAE (tyrosine 3-monooxygenase/tryptophan 5-monooxygenase activation protein epsilon)
- ANXA1 (annexin A1)
- ACTN4 (actinin alpha 4)
- SEPTIN7 (septin 7)
- ITGA6 (integrin subunit alpha 6)
- SEPTIN9 (septin 9)
- FTH1 (ferritin heavy chain 1)
- MKLN1 (muskelin 1)
- TNKS (tankyrase)
- ELL2 (elongation factor for RNA polymerase II 2)
- PCBP2 (poly(rC) binding protein 2)
- COPA (coat protein complex I subunit alpha)
- SETD5 (SET domain containing 5)
- NFAT5 (nuclear factor of activated T cells 5)
- ATP11A (ATPase phospholipid transporting 11A)
- PICALM (phosphatidylinositol binding clathrin assembly protein)
- PRRC2C (proline rich coiled-coil 2C)
- RPL4 (ribosomal protein L4)
- DYRK1A (dual specificity tyrosine phosphorylation regulated kinase 1A)
- RAD23B (RAD23 nucleotide excision repair protein B)
- ZNF292 (zinc finger protein 292)
- ZFHX3 (zinc finger homeobox 3)
- EFNA5 (ephrin A5)
- DTNA (dystrobrevin alpha)
- ANKHD1 (ankyrin repeat and KH domain containing 1)
- MYCBP2 (MYC binding protein 2)
- ERO1A (endoplasmic reticulum oxidoreductase 1 alpha)
- NUP58 (nucleoporin 58)
- IRS2 (insulin receptor substrate 2)
- USP3 (ubiquitin specific peptidase 3)
- TANC2 (tetratricopeptide repeat, ankyrin repeat and coiled-coil containing 2)
- PIK3C2A (phosphatidylinositol-4-phosphate 3-kinase catalytic subunit type 2 alpha)
- LMAN1 (lectin, mannose binding 1)
- TNIP1 (TNFAIP3 interacting protein 1)
- EMSY (EMSY transcriptional repressor, BRCA2 interacting)
- TAX1BP1 (Tax1 binding protein 1)
- SERPINE2 (serpin family E member 2)
- TAOK3 (TAO kinase 3)
- VMP1 (vacuole membrane protein 1)
- RLF (RLF zinc finger)
- GNPDA1 (glucosamine-6-phosphate deaminase 1)
- GOLGA4 (golgin A4)
- UBR5 (ubiquitin protein ligase E3 component n-recognin 5)
- NEMF (nuclear export mediator factor)
- LCOR (ligand dependent nuclear receptor corepressor)
- RBM39 (RNA binding motif protein 39)
- MAP1B (microtubule associated protein 1B)
- RPS6 (ribosomal protein S6)
- ROBO1 (roundabout guidance receptor 1)
- TES (testin LIM domain protein)
- CTNNB1 (catenin beta 1)
- IPO7 (importin 7)

Decreased expression (100):
NDRG1, FN1, LMO7, MMAB, PRKCA, FNDC3B, BACE2, TMEM165, TM4SF1, ANXA2, HSP90B1, DSCAM, LAMB3, PKM, VIM, SEMA3C, AK1, MT2A, JMJD1C, PITPNC1, SMURF1, TMSB10, ESYT2, ATOSA, LIMCH1,
ASPH, ENO1, HSP90AA1, ZNF638, KRT17, ATP2C2, FTL, ZSWIM6, ITGA2, RPS8, CD44, NAP1L1, HERC4, ZMYND8, TXNRD1, METTL15, SMYD3, B2M, BNIP3, MBNL2, SEC31A, KRT19, RERE, NPEPPS, EXT1,
ZC3HAV1, APP, STAU1, FNIP1, PDIA3, IGF1R, USP34, RAB7A, NAV2, TAF15, ADAM17, LOC112694756, TAS2R14, HECTD1, CALU, SERPINE1, ABHD17C, RPL35A, ANKRD11, AP3B1, SCFD1, RPL11, HLA-B, CEMIP, ERBIN,
RRBP1, RPS21, IGF2, WDR7, EGFR, EZR, PFKFB3, SAMD4A, MAP2K1, MSI2, TBC1D8, SVIL, CMIP, STAT1, ARHGAP12, TPI1, BMAL2, MXD1, NR3C1, SFTPA2, RPL23, OGA, RIGI, TTC3, NF1
